Organism: Homo sapiens
Source: Enrichr library L1000 Kinase and GPCR Perturbations
Set type: genes differentially expressed after knockdown, knockout, mutation or overexpression of the named gene
Resource: https://clue.io/

Up-regulated or higher (300):
DDX23 PDE4C SNX19 BMP8A WWOX SND1 FRMD8 WDR55 ZNF408 LOC157562 CASP2 GSTCD RGSL1 DBT KRR1 FGFR1 ARHGEF6 FGF2 MDFIC CEP152 STEAP4 ERMAP PA2G4 EN2 TRIM45
ADAM7 NOTCH1 DNPH1 TMPRSS11D NDUFA5 CSTA RPL39 VAMP4 VAV3 RFX1 PSG9 NOD1 TWNK MOB3B N4BP3 SYT12 DCAF11 JADE1 CREBZF EEA1 RAE1 CLOCK HP KRTAP5-8 SLC13A4
GP6 MED1 SRSF1 CATSPERG PDCD1 HERC2P3 RNASEH2B COLQ RDH14 TMEM94 RNF167 EIF3A POU2F1 ZC3H3 MTNR1B CCDC51 HS6ST1 CRLF1 ATP6V1G1 FAM215A MAP3K3 IKZF2 EXTL2 MZT2B DIO3
LINC00260 ACTL7A TDRD3 ZNF148 SCARB1 LINC01711 HACL2 ACBD3 ELF2 SH2D3C SCAND2P TARP EXOSC2 PREB SMC5 RRAGB KCNA2 TTPAL MCCC1 CDADC1 ADAMTS13 GNL2 MYOZ3 SUGP1 MRPL52
VWA7 PDCD6 NHERF4 RECQL4 SLC2A4 NSA2 CEACAM3 PSMD9 TBC1D13 MVD SAG RRAD ODR4 KRT19P2 SDHB SEC22B HMGCS1 VAV1 ESRRA NRF1 ALPK1 MYL11 PRSS50 RPAP1 LIPE
PDHX ST8SIA2 AARS1 ASNSD1 OCLM FZD7 PGF RAB9A DENND4C PAX1 MOSPD2 ZNF460 VPS53 IFNA10 SMIM7 POP4 PCDH17 ZC3H15 SH2B2 UFSP2 EZH1 BTRC ZNF611 NCAM2 MIF
PRPSAP1 CHRNA6 GABRR2 KIR2DL1 FN3K OR7A17 ID2 CEACAM21 LOC647070 RPS14P3 RIOX2 L3MBTL1 LINC02249 ADI1 TAS2R1 HSPB1 SYNJ2BP ZNF451 HOXC6 DPY19L1 EXOSC7 RBFA C2CD3 SLC25A36 SLC66A3
CRYAB KRT33A C11orf24 CFLAR PLSCR2 CCIN KLHDC2 TNFSF13 H4C7 ENTR1 FAM106A GNA11 NUDT9 FAM20B EMC1 SLN CINP MAPT IRF3 PPWD1 MRPS14 PPP1R3D TBCA RBP4 NELFA
SLF2 RPL10 SUB1 PKDREJ CYP11A1 HFE ASCL3 CETN1 SNRNP70 H2AC4 KCND3 TULP2 HBE1 NSD3 KCNK15 MUS81 ATR PSG11 PIWIL2 EPS15L1 CDK13 RXYLT1 VBP1 TSR1 TFDP3
HNRNPA1 BTBD18 SEC16A SPTLC1 CXCR2 CTDNEP1 STX1A S100A1 HSD17B8 CLDN11 PKNOX2 OR7C2 PCDHA5 PDHB SLC25A16 SLC1A2 S1PR2 IFT25 TMUB2 PYGM TUB TMEM143 ARL6IP4 GHRHR RBMS3
TBC1D2B EDA KIR3DX1 TMEM147 GRM4 USP22 CLDN18 PLAC1 PRKCH CRYBB2 IL1RAPL2 STXBP5L HOXC5 SOCS6 GBX1 TPO TRPV5 TLE6 ELAC2 SEC61G RBBP4 PFDN2 UTP20 PVT1 DCUN1D4
KCNIP1 RNF126 SMPX RPL10L APLNR UBAP2L LAT2 LOC100505870 CHERP AHI1 SRRT NTRK3 GPD1 SPN EPHB1 CFAP74 CEP97 GINS4 PARD6B USP2 CNOT2 SSR1 ZNF287 PPY2P SH3BP5

Down-regulated or lower (300):
A1CF ACAD10 ACTR10 ACTR2 ADAMTS7 ADAMTS8 ADAMTSL2 ADGRB2 ADRA1A AFF4 AGAP1 AKT1 ALKBH1 ALOX12B ALPK3 AMACR AMBP ANGPTL2 ANKRD12 ANKRD28 AP3B2 AP5Z1 APBA1 APOBEC3C AREL1
ARHGEF5 ARK2N ARMC9 ARPP19 ATF3 ATOH1 ATXN7L1 AVIL B3GALT1 BCL9 BICDL1 BPESC1 BTBD2 BTN2A3P C1QL1 CAMKV CAMTA1 CATSPERB CBX2 CCAR2 CCKBR CD1A CEMP1 CHD8 CHRNB3
CIITA CLCN7 CLTC CNGB1 CNNM1 COL18A1 COL19A1 COX11 CPLX2 CROCC CRTAM CRYBG2 CT62 CYBRD1 DDX43 DLD DLGAP2 DSG1 DSG2 DTX2 E2F4 ELOA2 ENTPD2 EXOC6B F12
F2 FAABTP FABP2 FAM13C FAM224A FBXO4 FGF23 FHL3 FLJ21369 FNDC8 FOSL1 FOXJ3 FRMPD4 FSCN2 GABRA6 GALNT7 GALR1 GART GCLC GHSR GNAL GPS2 GRIP1 GRM7 GTF3C5
H1-1 HAND2 HCRTR1 HDC HKDC1 HNF1A HOXB1 HOXB9 HOXD12 HUNK HUWE1 ICAM1 IFIH1 IFNA16 IFNA2 IFNA4 IFNA8 IMPDH2 INPP1 IQSEC2 ITGB4 JAK3 KAT8 KCNB2 KCNK7
KCNV2 KDM1A KIAA0087 KIF1C KLHL23 KLRC4 KRIT1 LBX1 LHX2 LIMD1 LINC00652 LMAN1L LMO1 LOXL2 LPA LPAR2 LRRC75B MAGEB3 MAP3K14 MAP3K8 MAPK11 MAPRE2 MAST2 MBD3 MCF2L-AS1
MDH1 MEN1 MFSD12 MGA MGAT2 MGAT4C MIP MLL4 MMP20 MMP27 MPL MROH9 MRPS16 MTHFR MTMR4 MUC8 MYCNOS MYL9 NAGLU NAT2 NCKIPSD NCOR1 NDEL1 NECTIN1 NEK1
NEUROG2 NEUROG3 NPAS2 NSUN7 NT5DC2 NTSR1 NUDT11 OPRM1 OR3A2 OR5I1 OR7E19P OXA1L PACC1 PADI4 PATZ1 PAX3 PCDHB17P PCDHGA11 PCDHGB6 PCSK1N PDC PDE6B PDE6G PF4V1 PGAP4
PHF10 PIN1P1 PLS1 PNPLA2 PODXL2 POLR2D POLR3F PPID PPM1G PRDM9 PRSS23 PSEN1 PTPN1 PTPRG RBM38 RBMS1 RBMS2 RFX3 RIMS3 RNF11 RNF208 RNF34 RS1 S100A3 SAMD4A
SARDH SAYSD1 SCFD1 SEC23B SEL1L3 SEPTIN8 SH3GL1 SH3TC2 SLC15A1 SLC18A1 SLC18A3 SLC26A3 SLC26A6 SLC35F6 SLC6A2 SLC7A11 SLC9A3 SORBS3 SOX1 SOX2 SRF SRM STAMBPL1 STRN4 STX2
SUPT4H1 SYNJ2 TAF5L TAF6 TBC1D1 TBKBP1 TBL1Y TBR1 TBX5 TCL6 TEAD1 TEDAR TEF TEX261 THRA TIGD6 TIPARP TLK1 TMEM50A TMOD3 TNS4 TRDMT1 TRIP12 TSPAN4 TSPY1
TTC22 TTC38 TTC4 TUBB UNC45A UNC93A VAV2 VCL VENTXP1 VSX1 WDR4 WDR45 WDR82 WRAP53 YEATS2 ZBTB33 ZBTB6 ZFTA ZNF157 ZNF234 ZNF235 ZNF33B ZNF556 ZNF668 ZSWIM8

Gene list: CELSR3 knockdown 96h MCF7
